Organism: Homo sapiens
Source: Harmonizome dataset Tahoe Therapeutics Tahoe 100M Perturbation Atlas
Set type: drug perturbation
Association: gene-drug perturbation associations by differential expression of gene following drug perturbation
Measurement: gene expression by RNA-seq

Increased expression (100):
PTPRG, EXT1, GAPDH, ASPH, NALF1, FTL, PRKG1, IMMP2L, PLEKHA5, RUNX1, EFNA5, EEF2, PTPRD, PBX3, DOCK4, HMGA2, TEAD1, KIAA1549L, MCL1, SDCCAG8, EEF1A1, SAMD3, SAMD4A, MACF1, MSN,
ASAP1, MT2A, SMURF2, USP34, ZNF638, KCNQ5, BRD2, MYO10, ITGA6, PKM, AHNAK, PCBP2, ANK3, MARCHF4, MAP4K4, ERC1, EIF4G3, CDK14, MYH9, NTM, DPYD, PTK2, FMNL2, NAV1, TXNRD1,
KCNMA1, KDM4C, SPATS2, KIAA1217, CRIM1, MYCBP2, RPL3, RABGAP1L, ALCAM, NCOR2, DNMBP, CD44, SLC2A3, SERPINE1, ADAM19, ZNF804A, TBC1D5, ZSWIM6, NLGN1, FOXP1, LIMCH1, EMP1, CDH13, ASH1L, RPS19,
FOCAD, MKI67, LINGO2, OR51B5, ZFYVE28, SMYD3, ZEB1, DSCAM, EIF4B, POTEF, ATXN1, MBD5, KCNQ3, ARHGEF12, SMARCA2, SIPA1L1, DOCK1, PHLDA1, ANO6, WNK1, KLHL29, MGAT5, SATB2, BMAL2, PPP3CA

Decreased expression (100):
AKAP12, VIM, DTNA, TPT1, LSAMP, HSP90B1, MMP12, NAP1L1, RPS24, ADAMTS6, CALM1, PTMA, BZW1, HSP90AB1, KDM3A, RAD21, WSB1, HSPA5, YBX3, SPAG9, TMSB10, CD109, ANXA2, UBR5, CFAP251,
LMAN1, WDR43, PHACTR1, KLF6, RPL23, SIPA1L3, MARCHF6, CXCL8, RPS12, EIF3E, GNAS, RBM39, NUP58, NPM1, OSMR, RPS8, DDX5, IFI16, TFRC, RAP1B, ARID4B, WDR45B, RAB3GAP1, TM4SF1, PTCHD4,
CNOT2, RPL26, NAMPT, FNDC3B, FGFR1, PSMD14, LDHA, NUCKS1, VDAC1, EPB41L2, RPS27A, RPL17-C18orf32, CSTB, ELL2, ACTG1, RPL35A, SSR3, RPL37A, TMEM263, SCD, ARL6IP1, RPS3, ATP13A3, HNRNPA2B1, KLF7,
LTN1, RLF, USP15, PJA2, BTG1, MYOF, SYNCRIP, ZNF207, PAPPA, RPLP0, ARPC2, SLC25A36, ROCK1, FN1, HMGA1, BTAF1, CSDE1, NACA, SEPTIN7, TSC22D2, ABCA1, RPL34, RAB1A, HMGB1, CAVIN1

Gene list: Folic acid_LOX-IMVI
Folic acid perturbation in LOX-IMVI cell line (Tahoe Therapeutics)
